ZNF74
Homo sapiens, CM4AI KOLF21J CRISPRi Gene Perturbation Atlas, Harmonizome

Up-regulated genes (240):
G6PC1, LORICRIN, GPR78, DPP10, C1orf146, CCDC87, UBA7, EMX1, RRP7A, FGD2, NBEAL1, CIMAP1B, NLRP8, SOWAHB, UGT1A8, TNFSF9, SPRR2F, LOC112694756, RBM18, NPPC, BTBD16, SPRYD4, PSD2, NKX6-1, DRP2,
EXOSC5, ACSL6, SP100, EXOC1L, TMEM45B, STMND1, LANCL3, GAB3, BOLL, RUFY4, TMEM184A, CYP3A4, PGBDF, GFRA3, PRB2, TREH, TOMM20L, CNTNAP4, ALS2CL, TRAF1, IL31RA, SMYD3, MYH7B, CXCR4, TRABD2A,
GP1BB, GPR171, CAMK2B, PLB1, ZDHHC11B, MYO1A, PNMA6A, C6orf118, APOL1, COX7A1, HNF1B, CSF1R, TLR5, LRP12, ARID1B, PCSK1, ABCA9, SEPTIN14, CA13, SCIN, CRX, S100A14, CPD, TREML1, CHADL,
SERPINA11, HSD3B7, TMEM191B, ATP6V1C2, EXTL1, KLKB1, CLEC4D, PARP3, PRDM16, DIPK1C, SPAG8, WFDC10B, ASB14, CALCRL, TENM1, DMBX1, ALX3, DPYS, KRTAP9-3, GNG8, SUPT16H, OR52K1, ITK, BPIFB4, BCL2L15,
TFPI, PCDHB7, ADAM29, CLEC4C, RASA4, CCR9, TLK2, CLCN5, LTB4R2, ZNF436, C16orf86, ZNF23, PDZD9, DOK7, MSC, TOPAZ1, SACK1A, CCDC27, ICAM1, GJB1, PTGDR, BTG2, SLC4A9, RBM44, PROB1,
ST18, CD177, LRRC74B, EPO, STAB1, OR3A1, ATP6V0A1, MCAM, INSM1, H4C14, FAM177B, TRIM15, IMPG2, HRG, AIPL1, KEL, DEFB134, CHRNA4, RDH8, GCNT3, C6orf58, CIROP, IL4I1, RPL9, TMEM59L,
LCNL1, SLC1A3, ATOH7, TLR2, SLC24A5, TRIM55, TM7SF2, PRH1-TAS2R14, SLC16A3, ATP13A1, ZNF541, CTXN2, MOAP1, UGT2B7, ANKRD55, DLX3, TMEM95, SPEGNB, MYCT1, ADGRG1, USP44, C19orf67, OR52N2, SOX30, PER3,
PRB4, GJD2, GABRR2, CXCL16, CCDC177, SPATA31E1, DNAH10, SYNGAP1, OR13C2, SMIM36, ZPBP, TMEM271, TTC29, PAK1IP1, C11orf86, VWA3A, GEMIN7, KCTD4, SLC5A1, CSTPP1, HLA-DPA1, CRLF2, GALNT5, DNAJC5G, ZBTB42,
RNF227, SLC6A12, SMIM35, MLC1, CHI3L2, KISS1R, MYMK, IRF5, ASXL1, GPR6, CCDC9B, FASTKD4, TPH1, BRICD5, TBX10, KCNH2, CATSPERE, SLC38A3, SLIT1, STARD6, AMIGO1, PCDHGB2, SLC22A6, LRRN4CL, HTR3A,
CPSF4L, ACMSD, RGPD4, TRPC7, WDR93, TLE6, GPD1, BNIP3, OAS2, ZNF491, SPATA9, KLRK1, CXorf58, ZNF500, KRT15
